GSE234647 0 V 3 REGORAFENIB HUMAN
Homo sapiens, Enrichr library RummaGEO DrugPerturbations 2025

Study: GSE234647
Set type: genes differentially expressed after treatment with a drug or compound
Resource: https://rummageo.com/

Up-regulated or higher (57):
HMGN5 RBPMS HCN3 TJP1 MAML3 FGL1 OR2I1 ZBTB10 FAM50B C14orf132 CPNE4 IRS2 TC2N LMO4 RAB4B SLC35G2 KCNJ8 ARL10 DSC3 INTS2 PTK2 MMP1 PHYHIPL LRRCC1 ITGB2
TMC8 STOX2 P4HTM CDH15 PTCHD4 POF1B FRAS1 GAGE12E DTNBP1 ZC2HC1A CXXC4 ATP1B1 CMBL SRGAP1 SH3TC2 CFAP91 PRDM6 SUN3 MANSC1 GAGE12F NHERF2 WNT7B COL4A4 CCDC110 SMCO3
HLA-DRB1 POLR2E NNT MELTF JAGN1 KCNK1 S100A4

Down-regulated or lower (32):
NAA20, PREX1, F2R, TNK1, HLA-DRA, CRYBG2, OAF, DOCK2, GLS2, UCHL1, HLA-DRB3, GALNT15, ANXA10, NEURL1B, RGS4, BEND7, GCSH, KLC1, SALL1, CACNA1A, DYNLT2, BCAT1, ARMCX3, ZBTB38, TOX2,
SCN3B, MTFP1, ANKRD30B, KCTD4, SYCE1L, AP1G1, FUS
